phentolamine
Homo sapiens, DSigDB

Evidence: expression signature from Connectivity Map microarrays

Down in HL60 cells (6):
- GUSBP9 (GUSB pseudogene 9)
- PCNX1 (pecanex 1)
- ATM (ATM serine/threonine kinase)
- GUSBP3 (GUSB pseudogene 3)
- LOC100653061
- GNL3L (G protein nucleolar 3 like)

Up in HL60 cells (1):
- APP (amyloid beta precursor protein)

Up in MCF7 cells (3):
CYP1A1, ALDH1A3, CYP1B1

Up in PC3 cells (1):
LINC00273
